Organism: Mus musculus
Source: Enrichr library RummaGEO DrugPerturbations 2025
Set type: genes differentially expressed after treatment with a drug or compound
Resource: https://rummageo.com/

Up-regulated or higher (525):
Abcc1, Acbd3, Actn4, Aff1, Ago3, Akap9, Akna, Alcam, Aldh18a1, Aldh8a1, Amigo3, Ang, Ankrd11, Anxa5, Anxa7, Ap3m1, Apold1, Arcn1, Arf1, Arf4, Arfgap1, Arfgap3, Arfgef3, Arfip1, Arhgap1,
Arhgap18, Arhgef10, Arid3a, Arid3b, Arl1, Arl13b, Arl5b, Asb1, Ascc3, Atf4, Atg13, Atp2a2, Atp2b1, Atp6v0a1, Atp6v0a2, Atp6v0d1, Atp6v0d2, Atp6v1e1, Atp8b2, Atp9b, Atxn2l, B3gnt9, Bcat1, Bcl2l1, Bcl6,
Bdh2, Bet1l, Bin2, Blzf1, Cacfd1, Cadm3, Calr, Calu, Capn10, Ccdc146, Ccdc9, Ccdc97, Ccn4, Ccnl2, Cd274, Cd47, Cd53, Cd68, Cdh23, Cdk11b, Cdk17, Cdk2ap2, Cdk5rap3, Cdkn1a, Cdkn2b,
Cdr2, Cebpg, Cep104, Cep162, Cept1, Cflar, Chmp5, Chpf2, Clcn3, Clint1, Clk3, Clptm1l, Cltc, Cmas, Cndp2, Cntn3, Cog1, Cog3, Copa, Copb1, Copb2, Cope, Copg1, Cpeb4, Cpne6,
Cpox, Creb3, Creb3l2, Creld2, Crem, Crlf2, Csgalnact2, Cwc27, Cx3cl1, Cyb5r1, Cyfip2, Dapk3, Dcaf10, Dctn4, Dcun1d3, Ddost, Ddx50, Dennd4b, Derl1, Dhx40, Dmtf1, Dnajb11, Dnajc1, Dnajc25, Dnajc3,
Dst, Dusp11, Dusp2, Dusp5, Dusp6, Edem1, Edem2, Edem3, Edrf1, Eea1, Egr1, Egr2, Egr3, Egr4, Eif2ak3, Eif4ebp1, Eif5, Elk4, Elmod2, Eml6, Enthd1, Entpd7, Eprs1, Erbin, Ercc1,
Erlec1, Ero1a, Ero1b, Erp44, Esyt2, Ets2, Evi2a, Fam219a, Fam8a1, Far1, Fbxl3, Fhip2a, Fhl3, Ficd, Fkbp14, Fkbp7, Fndc3a, Fndc9, Fnip1, Fos, Fosb, Foxd1, Gabpa, Gabpb1, Gadd45g,
Gbf1, Gdap2, Gdpd5, Gfod1, Gfpt1, Ggcx, Ghitm, Gk5, Glt8d1, Gmppb, Gna12, Gng12, Golga2, Golga3, Golga4, Golph3, Golph3l, Golt1b, Gorasp2, Gpr107, Gpr180, Gpx7, Gramd1a, Gtpbp2, H13,
Hcfc2, Hdac4, Hdlbp, Hectd2, Hgs, Hivep1, Hmox1, Hoxb9, Hsp90b1, Hspa13, Hspa5, Hspb1, Hyou1, Iars1, Ibtk, Ier2, Ier3, Ift20, Ift56, Inf2, Ints12, Ints6l, Irak2, Itfg2, Itgb2,
Itm2c, Itpr2, Ivns1abp, Jam2, Jcad, Junb, Kcnb1, Kcnq5, Kdelr2, Kdelr3, Kdm6b, Kdm7a, Klhl28, Lamc2, Lats1, Lclat1, Lcp2, Leprotl1, Lhx9, Lima1, Lims1, Lman1, Lmbrd2, Lonp1, Lonp2,
Lrp10, Lrrc59, Lrrc8c, Lztfl1, Maff, Manf, Map2k3, Map3k5, Mcts2, Med14, Med15, Mfge8, Mia3, Mks1, Mllt11, Mon2, Morf4l2, Mospd2, Mrps28, Mtmr14, Mtmr6, Mtnr1b, Mtss1, Mvp, Myh9,
Myo9b, Nans, Nars1, Nbas, Nbr1, Ndel1, Ndfip1, Nedd9, Nfat5, Nfkb2, Nfkbia, Nfkbid, Nfkbiz, Nfxl1, Niban1, Nktr, Nme6, Noazfp, Arc, Nrdc, Nucb1, Nucb2, Nus1, Oat, Orai1,
Osbp, Osbpl8, Osm, P4hb, Papss1, Pdcd1lg2, Pdia3, Pdia4, Pdia5, Pdia6, Pdpk1, Pdxdc1, Peli1, Pgap1, Pgghg, Pgm3, Phf10, Phf8, Phlda1, Picalm, Plekhb2, Plekho2, Plgrkt, Plk3, Plpbp,
Plpp5, Pnpla8, Pofut2, Polr3d, Pou2f2, Ppard, Ppp1r15a, Preb, Prkab2, Prkag1, Prkcsh, Prkx, Prrc1, Ptgdr, Ptpn12, Rab1a, Rab33b, Rab3gap2, Rab5a, Rab6a, Rabgef1, Rapgef6, Rasa1, Rbm33, Rbpj,
Rbsn, Recql4, Rel, Relb, Rgs9, Rint1, Zfp36, Rnf19b, Rnf25, Rnf6, Rnft1, Rnpc3, Rpn1, Rrbp1, Sar1a, Scfd1, Scyl1, Sdf2l1, Sdr9c7, Sec11c, Sec13, Sec16a, Sec22b, Sec23a, Sec23b,
Sec23ip, Sec24a, Sec24d, Sec31a, Sec61a1, Sec63, Sel1l, Selenok, Selenos, Sema7a, Septin11, Serinc1, Serp1, Serpine1, Sertad1, Sertad2, Sesn2, Sfr1, Sft2d1, Spp1, Sh2b3, Sh3rf1, Shc1, Siah2, Sigirr,
Sik3, Siral2, Six5, Skil, Slc12a4, Slc16a7, Slc17a9, Slc1a5, Slc20a1, Slc26a2, Slc30a5, Slc30a6, Slc30a7, Slc35b1, Slc38a10, Slc39a13, Slc39a6, Slc39a7, Slc60a1, Slc6a15, Slc7a1, Smarcd3, Smim14, Smim3, Smyd5,
Snx13, Soat2, Spag9, Spcs2, Sptlc1, Spty2d1, Srp19, Srp68, Srp9, Srpra, Srprb, Ssr1, Ssr2, Ssr3, Stbd1, Stim2, Stk11ip, Stk40, Stra6, Stt3a, Stx11, Stx12, Stx5a, Suco, Surf4,
Syne1, Synj2, Syvn1, Taf7, Tars1, Tbc1d15, Tbrg1, Tet2, Tfe3, Tfg, Tln1, Tm9sf2, Tm9sf3, Tmc6, Tmed2, Tmed9, Tmem140, Tmem154, Tmem214, Tmem263, Tmem39a, Tmem43, Tmem67, Tmem9b, Tmf1,
Tnfsf11, Lcp1, Trabd, Traf1, Trim39, Trim46, Trip11, Trip12, Trpm4, Tsc22d2, Tspyl2, Tssc4, Tulp2, Tut7, Txndc11, Txndc5, Uap1, Uba5, Ubald2, Ube4b, Ubr2, Ufl1, Ufm1, Ufsp2, Uggt1,
Unc50, Ushbp1, Uso1, Usp16, Vcf2, Vmp1, Vps37c, Vsir, Wars1, Wdr44, Wdr7, Whamm, Xbp1, Xrcc4, Yipf3, Yipf5, Zc3h12a, Zc3h7a, Zfand2a, Zfpl1, ZNF597, ZNG1A, Zswim4, Zwint, Zyx

Down-regulated or lower (974):
Aamdc Abcb6 Abcd1 Abcf2 Abhd11 Abhd14a Abhd17a Abhd17c Abhd8 Abl1 Acaca Acin1 Acsl5 Adam15 Adcy6 Adh5 Adi1 Adissp Aff3 Agap3 Ago1 Ahctf1 Ahsa1 Akap1 Akap12
Akap8 Akt1 Aldh2 Alkbh7 Alms1 Alyref Ankle1 Ankrd10 Ankrd13a Ankrd6 Ankrd9 Anks1 Anp32b Anp32e Apex1 Aprt Arhgap19 Arhgap35 Arhgap9 Arhgef17 Arhgef18 Arhgef39 Arid2 Arl2 Arl2bp
Arl6ip1 Arpp19 Arsb Asf1b Asrgl1 Ass1 Asxl1 Asxl2 Atad5 Atf7ip Atic Atox1 Atp5f1a Atp5f1c Atp5f1e Atp5if1 Atp5mc3 Atp5me Atp5mk Atp5pd Atp5po Atxn2 Atxn7l3 Aunip Aurkb
Axin2 B4galnt2 B4galt4 B4gat1 Bag1 Baz1b Bcap29 Bckdhb Bcl7a Bcl7c Bcor Bdh1 Bend3 Bltp2 Bmi1 Bmp7 Bora Brd3 Bri3bp Brms1l Bsn Btbd2 Bub1b Bub3 C1qbp
C1qtnf6 Cacybp Calm2 Calm3 Camkk1 Camkk2 Cand2 Caprin1 Caskin1 Cbl Cbx2 Cbx3 Cbx5 Cbx6 Ccdc116 Ccdc18 Ccdc85b Ccdc85c Ccna2 Ccnb2 Ccnd3 Ccnf Cct3 Cct8 Cdc27
Cdca2 Cdca3 Cdca5 Cdca7l Cdk19 Cdk2ap1 Cdk4 Cdk5rap2 Cds2 Cenpf Cenpp Cenps Cenpv Cep128 Cep170b Cep43 Cep55 Cep68 Cep85 Cep97 Cerk Cetn3 Cfap298 Chaf1a Chaf1b
Chek1 Chek2 Chtf18 Ciao2a Cic Cipc Ckap2 Cks2 Cln6 Clspn Clstn1 Cluh Cmc2 Cmtm7 Cnnm1 Cnnm3 Cnot1 Cnot6 Cnot6l Cnot9 Cntrob Commd3 Coq2 Cox20 Cox5b
Cox7b Coxfa4 Cpped1 Creb1 Crebbp Creg1 Cse1l Cspp1 Cstf1 Ctcf Ctdp1 Ctdsp1 Ctdsp2 Ctdspl Ctdspl2 Ctps1 Cuedc2 Cul1 Cyc1 Cyp2u1 Cyth1 Dact3 Dars2 Dazap1 Dbf4
Dbi Dcaf17 Dcaf8 Dctd Dctpp1 Dcun1d4 Ddx17 Ddx39a Ddx6 Dedd2 Dek Dgkz Dhcr7 Dhfr Dhodh Dhx15 Dido1 Dkc1 Dlx4 Dna2 Dnah14 Dnaja1 Dnajc9 Dnph1 Donson
Dpy19l1 Dtl Dtymk Dvl1 Dynll1 Dynll2 E2f6 Echs1 Eef2k Efhd2 Ehmt1 Ehmt2 Ei24 Eif1ax Eif4a1 Eif4e Eif4h Eif5a Elf2 Elovl6 Erh Esco2 Espl1 Espn Espnl
Esrrb Erf Ewsr1 Exosc1 Exosc2 Ezh2 Faap24 Fam107b Fam111a Fam120a Fam199x Fam72a Fanca Fancg Fbl Fbxl19 Fbxo10 Fbxo21 Fbxo31 Fbxo44 Fbxo5 Fen1 fh Fig4 Fkbp3
Fkbp4 Fkbp8 Fli1 Fmnl1 Fn3krp Foxm1 Foxred2 Fsaf1 Fundc2 Fxn Rufy3 G2e3 G3bp1 G3bp2 Gapvd1 Gart Gask1a Gcsh Gemin4 Gemin5 Gen1 Gfod2 Ggta1 Gins1 Gins2
Git1 Glmn Glo1 Glod4 Glul Gmnn Gng10 Gng7 Gnptab Gpd1l Gps1 Gpsm3 Gpx1 Grk2 Grk6 Grn Gsto1 Gtf2h3 Gtf2i Gtf3c4 Gtf3c6 Gtpbp1 Gusb H1f5 H2ac20
H2ac4 H2ax H2az1 H2az2 H3c1 H3c13 Hacl2 Hadh Haspin Haus4 Hcn2 Hdac6 Hdgf Hecw2 Hells Hfe Hint1 Hipk1 Hira Hirip3 Hmgb1 Hmgn5 Hnrnpa2b1 Hnrnpd Hnrnph1
Hnrnph3 Hnrnpk Hnrnpm Hnrnpr Hnrnpu Hoxa7 Hp1bp3 Hras Hsd17b4 Hspa2 Hspa8 Hspd1 Hsph1 Htra2 Ice2 Idh3a Idh3b Ift80 Igsf8 Ikzf2 Ikzf3 Ilf3 Ilkap Impa2 Inafm2
Ing1 Inpp5a Inppl1 Rif1 Ints7 Ints9 Ipo13 Ipo9 Itm2b Itpkb Ivd Jade1 Jade3 Josd1 Jpt1 Jun Kank2 Kat14 Kdm2b Kdm3b Khdrbs1 KIAA0586 Kif20a Kif2c Kmt5a
Kmt5c Knl1 Knstrn Kntc1 Kpna1 Kpna2 Kpnb1 L3mbtl2 Lamtor2 Lbr Ldb1 Ldhb Ldlrad4 Lef1 Lig1 Limd1 Lipe Lipt1 Lmnb1 Lmnb2 LOC728743 Lpcat3 Lpgat1 Lrfn4 Lrpprc
Lrrc42 Lrsam1 Lsm6 Lsm7 Ltbp4 Luc7l3 Lyar Lyrm7 Lzts2 Macrod1 Macroh2a1 Maf1 Map2k6 Map3k10 Map4k1 Map4k2 Marveld3 Maz Pcm1 Mbd3 Mbnl3 Mcm10 Mcm2 Mcm3 Mcm4
Mcm5 Mcm6 Mcm7 Mcmbp Mcrip2 Mdc1 Mef2d Memo1 Men1 Mepce Metap2 Metrn Mettl16 Mettl8 Mex3a Mfng Mgat4a Mgat4b Mgme1 Mier3 Miip Mis18bp1 Mknk2 Mllt1 Mllt6
Mpc2 Mphosph9 Mppe1 Mpv17l2 Mrpl12 Mrpl18 Mrpl19 Mrpl20 Mrpl28 Mrpl34 Mrpl42 Mrpl49 Mrpl51 Mrps25 Mrps26 Mrps35 Mrs2 Mrto4 Msh2 Msh6 Msi2 Msl1 Msto1 Mtfp1 Mthfd1
Mtrfr Mtus2 Mtx2 Mvb12b Mxd3 Mxi1 Myb Mybl2 Myl12b Naa10 Naa15 Naa50 Nab1 Nacc1 Naf1 Nanp Napepld Nasp Ncapd2 Ncaph2 Ncbp1 Ncbp2 Ncoa1 Ncoa6 Nde1
Ndufa12 Ndufa3 Ndufa5 Ndufa8 Ndufab1 Ndufaf4 Ndufb10 Ndufb4 Ndufb5 Ndufb6 Ndufb7 Ndufb8 Ndufs5 Ndufs6 Ndufs7 Ndufv2 Nedd8 Nefh Nemp1 Net1 Neurl1b Nfic Nhp2 Niban3 Ninj1
Nnt Noc2l Nop56 Npepps Npm3 Nr2c2ap Nr2f6 Nrm Nrxn2 Nsun5 Nt5c2 Nt5c3b Nubp2 Nucleolin Nudc Nudcd3 Nudt1 Nudt3 Nufip2 Numa1 Nup133 Nup153 Nup205 Nup210 Nup50
Nup85 Nwd1 Nxpe3 Nxt1 Obi1 Ocel1 Orai3 Orc1 Pa2g4 Pacs1 Palm Pard6g Park7 Parp1 Patz1 Paxip1 Pbk Pcbp4 Pcgf2 Pcgf6 Pcif1 Pcyox1 Pdik1l Pdp2 Pdpr
Pds5b Pdxk Pebp1 Pex26 Pfas Pgap2 Pgls Phb1 Phb2 Phf12 Phf20 Phf21a Phf3 Phlda3 Phlpp2 Phtf1 Pidd1 Pik3c2b Pimreg Pinx1 Pitpnm2 Pkn1 Plcg2 Plekha8 Pmf1
Pms1 Pnkd Pnpla2 Poc1a Poc1b Pold1 Poldip2 Pole Pole2 Polh Poli Rpa2 Polr1b Polr1e Polr2a Polr2b Polr2f Pomt1 Ppia Ppih Ppm1f Ppm1g Ppm1k Ppp1r14b Ppp1r7 Ppp1r8
Ppp2r5d Ppp5c Prc1 Prdx2 Prdx3 Mbp Primpol Prkag2 Prmt1 Prps2 Prrc2b Ptcd3 Ptges3 Ptma Ptp4a3 Ptpa Ptpmt1 Ptpn11 Ptpn14 Ptpn18 Pts Pttg1 Pus10 Pus7 Pusl1
Pxmp2 Pyurf Qser1 R3hdm1 Rab23 Rab35 Rad23b Raly Ranbp1 Ranbp3 Rangap1 Rangrf Rap1gds1 Rbbp7 Rbl2 Rbm12 Rbm15 Rbm8a Rbms2 Rcbtb2 Rcor2 Rcor3 Rcsd1 Reep4 Rest
Retreg2 Retsat Rev1 Rfc2 Rfx7 Rgs11 Rgs12 Rhno1 Ripor1 Rnaseh2c Rnf169 Rnf187 Rnpep Rnpepl1 Rp9 Rpa1 Rpap2 Rps27l Rps6ka2 Rrm1 Rrm2 Rrp1b Rybp S100a1 S100pbp
Saal1 Sack1d Sae1 Samd1 Samd13 Samm50 Sap30 Sapcd1 Sav1 Sbk1 Sbno1 Scaf1 Scaf11 Scel Scml4 Scrib Sdha Sdhd Sec22c Sephs1 Sephs2 Septin1 Serbp1 Set Setd3
Setd7 Setdb1 Sfxn1 Sgo1 Sh3bgrl She Sidt2 Sin3a Sinhcaf Sirt1 Ska3 Skp1 Slain1 Slbp Slc16a5 Slc25a10 Slc25a15 Slc25a19 Slc2a3 Slc35b2 Slc35e3 Slc45a4 Smad5 Smarca4 Smarcc2
Smarce1 Smc6 Smg6 Smo Smpd4 Smyd2 Snrpd1 Snrpd2 Snrpd3 Sod2 Sppl2b Sppl3 Srd5a1 Srfbp1 Srrm1 Srsf1 Srsf10 Srsf2 Srsf3 Srsf7 Srsf9 Ssbp4 Ssh1 Ssh3 Ssx2ip
St13 Stard7 Stat5b Stat6 Stip1 Stk16 Stk35 Stk38 Stk4 Stmn1 Stradb Stx17 Suclg2 Suds3 Sufu Sumo3 Supt16 Suv39h1 Suv39h2 Suz12 Sv2a Syncrip Szrd1 Tacc3 Tacr1
Tamm41 Tango6 Tardbp Tbc1d10c Tbc1d2b Tcerg1 Tcf3 Tcf7 Terf2 Tet3 Tfap4 Tfdp1 Tgfbrap1 Thap12 Thap4 Them6 Thoc7 Thop1 Thra Thrap3 Ticrr Timcc Timeless Timm50 Timm9
Tk1 Tle5 Tmem160 Tmem164 Tmem183a Tmem186 Tmem238 Tmem276 Tmem39b Tmem94 Tmpo Tomm34 Tomm40 Tomm5 Tomm7 Tonsl Tprn Trak1 Trappc13 Trerf1 Trim13 Trim28 Trim37 Trim47 Trim59
Trim65 Tsen34 Tsku Tspan32 Ttc13 Ttc21b Ttf2 Ttll12 Tuba1b Tubb4b Tubg1 Txndc15 Txnrd3 Tyms Tyro3 U2af1 U2surp Ubap2 Ube2e3 Ube2g1 Ube2k Ube2r2 Ube2s Ubl5 Ubqln4
Ubxn7 Uchl3 Uchl5 Uck2 Uhrf1 Umps Unc119 Upf3b Uqcc6 Uqcr11 Uqcrc1 Urb2 Urod Usf2 Usp1 Usp3 Usp46 Usp49 Usp5 Utp6 Vangl2 Vars2 Vdac1 Vdac2 Vegfb
Wbp11 Wdhd1 Wdr33 Wdr6 Wdr62 Wdr76 Wdr82 Wdtc1 Wee1 Wtap Xpo1 Xxylt1 Xylt1 Xylt2 Yaf2 Yars2 Ydjc Yeats2 Ypel2 Ythdc1 Ythdf2 Yy1 Zan Zbtb12 Zbtb45
Zbtb8a Zc3hav1l Zcchc8 Zdhhc3 Zdhhc8 Zfp148 Zfp41 Zfp445 Zfp512b Zfp629 Zfp692 Zfp704 Zfp706 Zfp710 Zfp771 Zfpm1 Zhx1 Zmym2 Zmym3 Zmynd11 ZNF282 ZNF362 ZNF777

Gene set: GSE158456 2 V 3 FURIN MOUSE
Study: GSE158456
